Verification Variable Scission Second-Generation GSE136846 1
Homo sapiens, Enrichr library RNAseq Automatic GEO Signatures Human

Study: GSE136846
Set type: genes differentially expressed between conditions of a GEO RNA-seq study

Up-regulated or higher (250):
COMMD3-BMI1, GTF2H2C, E2F7, RNASEH2A, ACLY, NEK2, EME1, ITGA6, KIF4A, PPP4R1, DIAPH3, HELLS, MPP7, ACTL6A, ZKSCAN5, CDT1, UBD, UBAP2L, HJURP, KNTC1, PIGT, ARHGEF11, FAM111B, TRAPPC9, TK1,
NRAS, KIFC1, MCM6, PRC1, TRIM37, RAB11FIP4, CASC3, PLCB1, CSRP2, TOP2A, LRRC1, DSCC1, HGS, TCHP, E2F8, CBX1, TOMM40L, FEN1, NCAPH, RNF187, CCNB2, CDKN2C, HOXA13, DCTN1, KIF20A,
TRIP13, VPS72, CHRM3, SATB2, DEPDC1, GABRQ, UBXN2B, DYNLL1, SAE1, FBXW11, RAP2A, SSR1, GPC3, PLK1, SLC26A6, CDC45, LIG1, ZNF318, TCF19, ENAH, CENPF, EXO1, ZNF398, AP3B1, KIF24,
FBXO45, SKA3, RNF8, MELK, AP3D1, CAP2, PARPBP, GBA1, EBF2, E2F1, RP11-244H3.4, DHX8, LBR, MAP4K4, MCM5, TOPBP1, WDR76, CIAO2AP2, DNAJC6, MCM2, MSH6, TBC1D16, KPNA2, MRGBP, PYGO2,
HSF2BP, AURKA, NDC80, UBE2Q1, BMI1, RACGAP1, GPRIN1, WIPF2, CPD, NPLOC4, KIF14, CUL9, SNX27, CCNB1, PSMD2, SPDL1, ELOVL5, CKAP2L, TYMS, INCENP, OTUB2, PBK, UXS1, PRKDC, MZT1,
SACK1D, POLQ, WASHC5, GMNN, TROAP, SLC22A23, PLVAP, SCAMP3, EHMT2, PTTG1, NCAPG, CDC25C, POLE2, KIF18B, KIF2C, RRM2, ZSWIM5, CEP250, TAOK1, ACSL4, AL589743.1, FRG1EP, GOLPH3L, SUZ12, LPL,
RECQL4, DHX16, NUSAP1, STIL, DENR, ANLN, PRRC2A, DVL3, RBBP5, SF3A1, ZBTB12, CENPU, LSM4, ANAPC7, CCDC34, USP1, BUB1B, AATF, TUBG1, MCM7, DGKI, ITPK1, RFC4, SOX13, ENTREP3,
MKI67, RSRC1, EXOC2, OLA1, BUB1, EZH2, ATAD2, FRG1HP, BIRC5, STMN1, HSPB1, SPC24, CDK1, NKIRAS2, GNPTAB, ROBO1, MSH2, TXNDC16, ARHGEF34P, CDKN3, PRIM2, DIDO1, CELSR3, CANT1, CENPE,
ZMPSTE24, PARP1, MND1, RAD21, MCM10, CDCA8, CHAF1A, DSN1, TUBB2A, BRPF3, SLC38A12, COPA, RDM1, WDHD1, IQGAP3, TPX2, NUF2, NSD1, ZWINT, CEP131, ACBD6, ASPM, TERT, CENPA, RAD54L,
INTS8, DLGAP5, NSD2, TBCE, CDC20, CCT3, TTK, NSF, PSME3, SAC3D1, IP6K1, FBXO43, AGBL5, HMMR, MCM4, DNAJB11, RFC3, SGO2, CDCA5, TICRR, RUMY3, KRTCAP2, NCAPG2, ECT2, ARHGAP11A

Down-regulated or lower (250):
AC136616.2 ADAMTS13 ADGRB3 ADGRG7 ALKAL2 AMHR2 AMPD1 ANGPTL6 ANK3 ARHGAP15 ARK2C AXL BCO2 BGN BICDL2 BMP10 BMP5 BMPER BRINP2 C1orf162 C1QTNF1 C1RL C7 CALN1 CAMK4
CAPN6 CCL14 CCL21 CD163 CD300A CD81 CDHR2 CETP CFD CFP CH17-212P11.4 CHRDL1 CHRM2 CHST4 CILP CLEC10A CLEC11A CLEC1B CLEC2B CLEC4G CLEC4M CLMP CNKSR1 CNTFR COL6A6
COLEC10 COLEC11 CRHBP CSF3R CXCL12 CXCL14 CXCR2 CYP1A2 CYS1 DACH1 DCN DENND3 DIRAS3 DNASE1L3 DPT DSCAM DSE ECM1 ECRG4 EFNB3 EGR1 EMILIN1 EPHA3 ESR1 EXPH5
F2RL2 FAM13A FAM163B FAM229B FCN2 FCN3 FGD2 FGL2 FOS GABRB3 GALNT14 GALNT16 GATA5 GDF11 GDF2 GGT5 GLP2R GNA14 GPBAR1 GPRASP1 GRHL2 HAMP HAND2 HGF HGFAC
HHIP HK3 IDO2 IFITM10 IGF2 IGFALS IGFBP3 IGHA1 IGHA2 IGHM IGHV2-5 IGHV3-13 IGHV3-49 IGHV4-61 IGKV3-20 IGLC7 IGLON5 IGLV2-11 IGLV3-19 IGSF10 INMT INS-IGF2 ISYNA1 ITGA9 JCHAIN
KAZN KCNN2 KCTD12 KIF19 KLHL14 KRT19 LAMA2 LCAT LHX2 LIFR LILRA2 LILRB1 LILRB2 LILRB5 LRAT LRRC4C LRRC55 LRRN3 LTK LY6E MARCO MFAP4 MS4A6A MS4A7 MT1E
MT1F MT1G MT1JP MT1X MT2A MYL3 NAPSB NAT2 NDST3 NGFR NPW NPY1R NPY5R NRG3 NTF3 NTN4 NUDT10 NXF3 OBSCN OIT3 OLFM1 OLFML3 P2RY12 P3H2 PAMR1
PARVG PBX1 PCDHGA12 PDE7B PDGFRA PDZRN3 PDZRN4 PGLYRP2 PHACTR3 PITPNM3 PKP3 PLAC8 PLCXD3 POU2F2 PPIEL PRAM1 PRIMA1 PROM1 PRSS8 PTGIS PTH1R PTPRT RGS11 RIPOR2 RIPOR3
RNF135 RP11-467J12.4 RSPO3 SAMD11 SCARA5 SCIMP SCN7A SELP SFRP1 SFRP5 SIGLEC11 SIGLEC7 SIGLEC9 SLC5A1 SLC6A19 SLC7A8 SMIM24 SPART SPON1 SPSB4 SRPX STAB2 STEAP4 SVEP1 SYT10
SYT9 TBXA2R TBXAS1 TCEAL2 TCF21 TCHH TCIM TDRD1 TFPI2 THBD THEMIS2 TMEM132E TMEM26 TMIGD3 TNXB TRMT9B TSPAN11 TSPYL5 TTC36 TUBE1 TYROBP VIPR1 WNT11 ZEB2 ZFPM2
